PDK1-In
Homo sapiens, Enrichr library Proteomics Drug Atlas 2023

Set type: proteins whose abundance changes after treatment with a compound
Resource: https://www.nature.com/articles/s41587-022-01539-0

Up-regulated or higher (146):
INHBA, SIVA1, BAD, ZNF324, DCLRE1B, RBL2, SREBF1, CST6, SERPINI1, RBKS, NAAA, PDCD4, H6PD, HACD1, PPP1R15A, SLC27A1, CLIC3, WDTC1, MCL1, KLHL36, RBMS2, ITGB8, SUSD2, BRIP1, CCNE2,
ITGB4, SERPINE1, POMT2, FURIN, ALPP, PCMTD1, STOML1, DUSP22, EPN3, MSLN, MT1X, COL6A3, AAMDC, ACY1, COQ10B, RTN2, EXPH5, H1-5, PBXIP1, FLYWCH1, BDH2, NR1D1, VSIR, KCTD18, FOXP1,
MMP14, DSCAML1, SLC16A6, BLZF1, MT1E, ADGRV1, FAM161A, NDUFA11, CDKN1B, FOSL1, TCEAL4, CENPT, WWOX, ZBTB8A, MUTYH, FAM171A2, MERTK, HOXB8, SPIDR, ZNF397, TCF19, KDM4B, TTC31, ZNF696, CBLC,
LAMB2, CYP24A1, LYRM1, SCAPER, TMEM135, GPAT2, PCMTD2, KLF3, CCHCR1, OBSL1, TM7SF2, DKK1, CCDC15, ERBB2, FHIT, DUSP4, MT2A, GAS6, GPRC5A, PALB2, MEGF8, NCKAP1L, FJX1, GRB7, NBPF20,
TRIB1, ELMO3, PRELID3B, CPA4, TMEM143, ALDOC, BRMS1, FBXL6, ARAP2, FBRSL1, CEP104, GNAZ, ZNF76, MT1F, SDHAF4, STK32C, DSCAM, CMPK2, RWDD3, ATG2B, AHNAK2, ADIPOR1, NHEJ1, YAF2, PLEKHN1,
OPA3, MIDN, NADK, ELOVL6, FN1, RUSC1, PNPLA2, ATG2A, SEMA3B, ADCY6, THSD4, COQ8A, MACROD1, MAFF, GNPTG, ZBTB38, SYTL1, LAMA3, MAP3K11, PLIN2, ENKD1

Down-regulated or lower (145):
AAGAB, ACTBL2, ADCY10, AFG1L, ANGPTL4, ANKS6, ARHGAP22, ARMC7, ASNS, AXIN2, B2M, B3GALNT2, BAIAP2L1, BTBD7, BUB1, CADPS2, CALCOCO2, CDC34, CEBPB, CENPH, CENPK, CHAC1, CHMP2B, CILP2, COL17A1,
CPNE8, CRABP2, CRCP, CYP1A1, CYTH1, CYTH3, DENND3, DEPDC7, DERPC, DESI2, DGKE, DNAH6, DNM1L, DOLK, DPP4, DUSP7, EIF1AX, EIF4EBP2, EIF5, ELF3, F8A1, FAIM, FAM241B, FOXO3, GCH1,
GPT2, GRAMD1A, GRB10, GRB2, HMGCR, HMOX1, HNRNPK, HPCAL4, HSBP1, HSPH1, HYLS1, IFT38, IGFBP6, IGSF8, IP6K2, ISL2, ITGAM, JDP2, KCTD2, KDM6B, KIAA0513, KIF1B, KLHL18, KLHL26, KMT2C,
KPNA5, LIMCH1, LMTK2, LTBP1, MAP2K5, MARK2, MCPH1, MICA, MOB2, MYCBP, NUDT7, PCSK9, PLK1, PLXNA3, PRKCQ, PRKX, PRSS8, PSAT1, PSPH, PTRHD1, PXDN, PYROXD1, RAB22A, RAP1GAP, RBMS1,
RCHY1, RFK, RNF145, RNF6, RPL26, SESN2, SGCE, SH3BGRL3, SLC1A4, SLC1A5, SLC35F3, SLC38A2, SLC39A7, SLC6A6, SLC7A11, STC2, SVBP, SVIP, TC2N, TGOLN2, TM7SF3, TMC4, TMC7, TMEM177, TMEM200A,
TMEM9, TNFAIP2, TRIB3, TRIM16, TTC3, TUBE1, UBE2A, UBE2W, UBE3D, UBXN2A, UNC13D, UNC5B, YAE1, ZDHHC2, ZKSCAN3, ZNF136, ZNF714, ZNF823, ZRANB1, ZUP1
